BA-02-RG00_10uM
Homo sapiens, Harmonizome dataset NIBR DRUG-seq U2OS MoA Box Gene Expression Profiles

Dose=10uM (Novartis)

Set type: drug perturbation
Association: gene-drug perturbation associations by differential expression of gene following drug perturbation
Measurement: gene expression by RNA-seq

Increased expression (7):
- RPLP2 (ribosomal protein lateral stalk subunit P2)
- COX7C (cytochrome c oxidase subunit 7C)
- RPL37A (ribosomal protein L37a)
- LGALS3BP (galectin 3 binding protein)
- KRT17 (keratin 17)
- MYL6 (myosin light chain 6)
- PTOV1 (PTOV1 extended AT-hook containing adaptor protein)

Decreased expression (1):
- BCOR (BCL6 corepressor)
